# Acyclovir-980 mg/kg in Saline-Rat-Spleen-1d

Organism: Rattus norvegicus
Source: Enrichr library DrugMatrix
Set type: genes differentially expressed in rat or human cells and tissues after a compound
Resource: https://ntp.niehs.nih.gov/drugmatrix/

Up-regulated or higher (323):
Abi3bp, Acp5, Acta2, Actl6a, Adgre5, Aif1, Akr1b1, Alad, Alas2, Anapc5, Anp32e, Ap2m1, Apeh, Apoe, Arap1, Arf5, Arhgdib, Atosb, Atp1b3, Atp5f1c, Atp5f1d, Atp5mc2, Atp5mc3, Atp5pb, Atp6v1c1,
Babam2, Bcas2, Bcr, Bloc1s2, Bms1, Bpgm, Bri3, Bsg, Btbd1, C18h18orf32, C1h11orf58, C1qa, C1qb, C1qc, Canx, Cc2d1b, Cd36, Cd44, Cd63, Cdc25b, Cdc42, Cdipt, Cdr2, Cebpd, Cenatac,
Chd3, Clic2, Clic5, Clns1a, Cnot9, Cnpy3, Coa5, Col18a1, Col4a1, Copa, Copb2, Cops9, Copz1, Coro1b, Cotl1, Cox7a2l, Csde1, Csrp1, Ctbp1, Ctdsp1, Ctsf, Ctss, Ctsz, Cuta, Cxcl10,
Cxcl12, Cyb561a3, Cybc1, Dazap1, Dctpp1, Ddi2, Degs1, Dek, Dennd4b, Dhrs11, Dis3l, Dnase1l3, Dock8, Dpp7, Dynll1, Eif3g, Eif4ebp1, Eif5, Eln, Emc10, Entpd4, Ep300, Ercc3, Erp29, Espn,
Fads1, Fam98a, Fbln5, Fbxl5, Fbxw11, Fcgr3a, Fcna, Fech, Fermt3, Flna, Fmnl1, Furin, G0s2, Gadd45gip1, Gar1, Gask1b, Gda, Gga3, Git2, Gpnmb, Gpsm3, Grn, Gstp1, Gstt3, Gtf2b,
Hck, Hipk1, Hmgb2, Hmox1, Hspa8, Htra1, Iah1, Idh3g, Ifrd2, Irf5, Isy1, Itgb2, Itm2c, Jak3, Kansl1l, Kansl2, Kat2b, Kel, Kifc1, Klf6, Pnp, Kmt5c, Lamp1, Lamtor1, Larp7,
Lat, Lbr, Ldha, LOC100912041, LOC366772, LOC641523, LOC685548, Lrp1, Lsp1, Ltbp4, Ly86, Macroh2a1, Maf1, Marcks, Marcksl1, Mcm4, Mesd, Mgat1, Mkrn1, Mpp1, Mrpl17, Mtarc2, Myo1g, Nap1l4, Ndufb8,
Ndufs7, Nedd4, Nedd8, Nherf1, Nkg7, Npc2, Nubp1, Nudt21, Numa1, Ostf1, P4hb, Pcna, Pdia3, Pdia4, Per1, Pgam1, Pgls, Phldb1, Pik3cd, Pip4p1, Plac8, Plcg1, Plrg1, Pnrc1, Pnrc2,
Pola2, Pole4, Polr1h, Polr2g, Ppp1cc, Ppp1r12c, Ppp1r18, Ppp2r1b, Ppp3ca, Prdx1, Prdx2, Prkag1, Prkar2a, Prph, Psma2, Psma6, Psmb10, Psmb3, Psmb7, Psmc2, Psmc4, Psmd11, Psmd4, Psme1, Psme4,
Psmg1, Ptgr2, Ptpro, Pttg1ip, Rab11a, Rab11b, Rab8b, Rack1, Rarres2, Rassf5, RGD1561181, Rgs19, Rheb, Rhog, Rnh1, Rpl10, Rpl10a, Rpl12, Rpl23, Rpl39, Rpl6, Rps10, Rps15, Rps19, Rps6,
Rraga, S100a9, Sae1, Samm50, Sar1b, Sdf2l1, Selenop, Selenow, Septin1, Serf2, Serp1, Sf3b2, Sft2d1, Sgta, Slc35b2, Slc45a3, Slc48a1, Slc7a7, Slc7a9, Smad5, Smim29, Snx3, Sparc, Sptbn1, Srm,
Srrm1, Srsf5, Stk10, Sub1, Supt16h, Swi5, Syk, Taldo1, Tbc1d2b, Thada, Timm13, Tk1, Tle5, Tln1, Tmcc2, Tmem14c, Tmem176a, Tmem223, Tmem50a, Tmpo, Tpp1, Traf3ip3, Tram1, Trim28, Trir,
Trrap, Tuba1b, Tubb4b, Tubb5, Tyrobp, Ube2b, Ube2z, Ubqln1, Ucp2, Uso1, Usp3, Usp38, Vim, Vps29, Vps9d1, Wbp2, Xpo7, Ypel3, Zeb1, Zfp36l2, Zfp410, Zfx, Znrf1

Down-regulated or lower (277):
Abhd8, Abi1, Acaa2, Acd, Adora3, Adsl, Akap17a, Akt1, Alpk3, Ankrd10, Ankrd13c, Anxa1, Aqr, Arf4, Arhgef18, Arl8b, Arrb2, Asic3, Asxl1, Atp2b1, Atp5f1a, Atp5mc1, Baat, Banf1, Bcap31,
Brk1, Bst1, Btf3, Bud31, Bzw2, C1h9orf40, C1qbp, Ca2, Capn15, Cblb, Ccdc28a, Ccl6, Ccng1, Ccnt2, Cd53, Cd74, Cdca4, Cdk11bl1, Cdv3l1, Ceacam9, Chchd3, Chd4, Chmp5, Chst10, Churc1,
Ciao2b, Cib1, Cic, Clta, Cltc, Cops2, Cox18, Cpeb4, Cs, Cstb, Ctsh, Cxxc5, Cyb5a, Dapk1, Ddx42, Dennd5a, Dhx38, Diaph1, Dnaja2, Dnajc9, Dusp2, Dusp7, Dync1i2, Dyrk2, Ece1,
Eef1b2, Eif3h, Eif5b-ps1, Ewsr1, Faap24, Fam120a, Fam193b, Fbl, Fcmr, Fmnl3, Fth1, Fundc1, Gdi2, Ghdc, Gldc, Glod5, Glul, Gmfg, Gsta2, Guk1, H2az2, Hadhb, Haus4, HIAT1, Hif1a,
Hk1, Hmbs, Hmga2, Hmgb1, Hmgn1, Hnrnpk, Hnrnpm, Hrg, Hspe1, Hypk, Ibsp, Il18, Impact, Inhbe, Ip6k1, Irf7, Irf9, Jchain, Katnbl1, Kcna2, Kdelr1, Kmt2c, Lage3, Lamtor2, Ldhal1,
Limd2, LOC100910973, LOC120102456, Lsm5, Ltv1, Lyl1, Lyz2, Mag, Med1, Memo1, Mgat3, Mgp, Mier1, Mif, Mki67, Mmp2, Morc3, Mphosph8, Mrpl41, Mrps5, Msl1, Mta2, Mthfd2, Mxd4, Ndufa3,
Ndufa5, Nlgn2, Nme2, Nob1, Notch2, Nptxr, Npy, Nufip1, Oas1k, Pabir1, Pacc1, Park7, Pcbp1, Pdcd6, Pecr, Perp, Pgk1, Pklr, Pld2, Pon2, Popdc2, Ppp1cb, Ppp4r3a, Prpf38b, Prpsap2,
Prr13, Psmb4, Psmd2, Psme2, Ptcd3, Ptpn11, Ptpn18, Ptpn6, Ptpn7, Pts, Rab24, Rab29, Rab5if, Rai14, Ran, Ranbp9, Rapsn, Rbbp7, Rbis, Rbm25, Rbm3, Rbm39, Rere, Rilpl2, Rita1,
Rnase4, Rnasek, Rnpc3, Rnps1, Rpia, Rpl29, Rpl32, Rpl35a, Rps11, Rps17, Rps20, Rps7-ps20, Rps8, Rpsa, Rrp7a, RT1-Da, RT1-DMb, Runx1, Sars1, Scn4a, Sec11a, Septin2, Serpini2, Shmt2, Slc38a2,
Slc7a12, Slpi, Smap2, Smox, Snn, Snrnp27, Snrpel1, Snw1, Spon2, Srrm2, Stap1, Stard7, Stk38, Stmn1, Syvn1, Tacr1, Tagln2, Tap1, Tardbp, Tceal8, Tcf7, Tcp11l2, Tfrc, Tm9sf1, Tmod1,
Tpt1, Trappc13, Trim27, Trim5, Trnt1, Tsc22d4, Uba2, Ube2j2, Ubl3, Uhrf2, Uqcrh, Usp18, Usp33, Usp8, Vamp4, Vdac3, Vdr, Vegfa, Vps51, Vps72, Vrk3, Ybx3, Zc3h15-ps3, Zfand6, Zfc3h1,
Zfp638, Zmynd8
